Organism: Homo sapiens
Source: Harmonizome dataset LINCS L1000 CMAP Signatures of Differentially Expressed Genes for Small Molecules
Set type: small molecule perturbation
Association: gene-small molecule associations by differential expression of gene following small molecule perturbation
Measurement: gene expression by L1000 assay

Increased expression (66):
FOSB, TSKU, DNAJB1, SLC7A11, ABHD4, KLF9, KLF6, NR4A1, ZFP36, NAMPT, BIRC3, CBLB, AXL, MAFF, PLPP3, MBNL2, AKR1B10, HCAR3, COTL1, SERTAD2, MCL1, JUN, CLDN10, FOXO4, JUNB,
PHLDA2, IER2, PDLIM5, ZFAND5, MUC5B, RELB, HSPA6, BAG3, GULP1, MT2A, ADM, PTX3, HMOX1, PPP1R15A, FOXO3, IER5, HSPA8, ICAM1, BTG1, BCL6, ME1, EGR1, DDIT4, HSPA1A, ATF3,
DDIT3, CSRP1, NFIL3, 1060P11.3, KLF4, HSPA4L, TNFAIP3, IFRD1, FOSL1, KYNU, ANK3, DUSP1, FOXO1, IGF1R, TXNRD1, SLC3A2

Decreased expression (33):
- ADH1B (alcohol dehydrogenase 1B (class I), beta polypeptide)
- CALB1 (calbindin 1)
- CALU (calumenin)
- CCND2 (cyclin D2)
- COL1A2 (collagen type I alpha 2 chain)
- COL6A3 (collagen type VI alpha 3 chain)
- CYRIA (CYFIP related Rac1 interactor A)
- DUOX2 (dual oxidase 2)
- ESR1 (estrogen receptor 1)
- FABP4 (fatty acid binding protein 4)
- FHL1 (four and a half LIM domains 1)
- FRZB (frizzled related protein)
- G0S2 (G0/G1 switch 2)
- GET1 (guided entry of tail-anchored proteins factor 1)
- GNG11 (G protein subunit gamma 11)
- ID1 (inhibitor of DNA binding 1)
- IGKC (immunoglobulin kappa constant)
- IGL (immunoglobulin lambda locus)
- KHDC4 (KH domain containing 4, pre-mRNA splicing factor)
- LRRC17 (leucine rich repeat containing 17)
- MAN1A1 (mannosidase alpha class 1A member 1)
- MFAP4 (microfibril associated protein 4)
- MLEC (malectin)
- NPY1R (neuropeptide Y receptor Y1)
- PCP4 (Purkinje cell protein 4)
- PDZRN3 (PDZ domain containing ring finger 3)
- PLN (phospholamban)
- RCN2 (reticulocalbin 2)
- REG1A (regenerating family member 1 alpha)
- SERPINA1 (serpin family A member 1)
- TFPI2 (tissue factor pathway inhibitor 2)
- TMEM50B (transmembrane protein 50B)
- TPPP3 (tubulin polymerization promoting protein family member 3)

Gene set: BRD-A77467113_-666_HEPG2_6.0_h_10.0_um
